CPC006 PC3 6H-manumycin a-10.0
Homo sapiens, Enrichr library LINCS L1000 Chem Pert

Set type: genes differentially expressed after treatment with a drug or compound
Resource: https://clue.io/

Up-regulated or higher (138):
- AKAP9 (A-kinase anchoring protein 9)
- COPZ2 (coat protein complex I subunit zeta 2)
- XK (X-linked Kx blood group antigen, Kell and VPS13A binding protein)
- AP2S1 (adaptor related protein complex 2 subunit sigma 1)
- AKAP8L (A-kinase anchoring protein 8 like)
- VWA7 (von Willebrand factor A domain containing 7)
- CRYGC (crystallin gamma C)
- DICER1 (dicer 1, ribonuclease III)
- MPIG6B (megakaryocyte and platelet inhibitory receptor G6b)
- PSMD9 (proteasome 26S subunit, non-ATPase 9)
- FOXC2 (forkhead box C2)
- CCL25 (C-C motif chemokine ligand 25)
- CCDC25 (coiled-coil domain containing 25)
- BCL6 (BCL6 transcription repressor)
- FAH (fumarylacetoacetate hydrolase)
- EDA (ectodysplasin A)
- PPP1R14B (protein phosphatase 1 regulatory inhibitor subunit 14B)
- CDH6 (cadherin 6)
- SMIM8 (small integral membrane protein 8)
- KDM4C (lysine demethylase 4C)
- C5 (complement C5)
- RITA1 (RBPJ interacting and tubulin associated 1)
- BAP1 (BRCA1 associated deubiquitinase 1)
- RASGRP2 (RAS guanyl releasing protein 2)
- MAP3K7CL (MAP3K7 C-terminal like)
- CAPN10 (calpain 10)
- ISOC1 (isochorismatase domain containing 1)
- ATP5MJ (ATP synthase membrane subunit j)
- POLG2 (DNA polymerase gamma 2, accessory subunit)
- CCDC59 (coiled-coil domain containing 59)
- AMPH (amphiphysin)
- MELK (maternal embryonic leucine zipper kinase)
- ZNF586 (zinc finger protein 586)
- DDX28 (DEAD-box helicase 28)
- ITPR1 (inositol 1,4,5-trisphosphate receptor type 1)
- IDUA (alpha-L-iduronidase)
- ADH5 (alcohol dehydrogenase 5 (class III), chi polypeptide)
- C11orf71 (chromosome 11 open reading frame 71)
- NOP16 (NOP16 nucleolar protein)
- BBX (BBX high mobility group box domain containing)
- IDH3B (isocitrate dehydrogenase (NAD(+)) 3 non-catalytic subunit beta)
- COPS7A (COP9 signalosome subunit 7A)
- ENDOU (endonuclease, poly(U) specific)
- ENTREP3 (endosomal transmembrane epsin interactor 3)
- GTF2E2 (general transcription factor IIE subunit 2)
- GRIK1 (glutamate ionotropic receptor kainate type subunit 1)
- NREP (neuronal regeneration related protein)
- SLC25A13 (solute carrier family 25 member 13)
- LOX (lysyl oxidase)
- CD44 (CD44 molecule (IN blood group))
- PHC1 (polyhomeotic homolog 1)
- DNAH3 (dynein axonemal heavy chain 3)
- NRP2 (neuropilin 2)
- REEP4 (receptor accessory protein 4)
- CNGB3 (cyclic nucleotide gated channel subunit beta 3)
- ISYNA1 (inositol-3-phosphate synthase 1)
- PHGDH (phosphoglycerate dehydrogenase)
- PXDC1 (PX domain containing 1)
- CCND2 (cyclin D2)
- PRCP (prolylcarboxypeptidase)
- ALDH1A3 (aldehyde dehydrogenase 1 family member A3)
- DSG2 (desmoglein 2)
- BCL10 (BCL10 immune signaling adaptor)
- HNF4G (hepatocyte nuclear factor 4 gamma)
- APOE (apolipoprotein E)
- ATP6V0A1 (ATPase H+ transporting V0 subunit a1)
- UBE3B (ubiquitin protein ligase E3B)
- STIMATE (STIM activating enhancer)
- IGSF9B (immunoglobulin superfamily member 9B)
- RFPL2 (ret finger protein like 2)
- ISG20L2 (interferon stimulated exonuclease gene 20 like 2)
- HSP90B1 (heat shock protein 90 beta family member 1)
- PTK2B (protein tyrosine kinase 2 beta)
- HOMER2 (homer scaffold protein 2)
- BCKDK (branched chain keto acid dehydrogenase kinase)
- BSPRY (B-box and SPRY domain containing)
- PRPH (peripherin)
- TRIM13 (tripartite motif containing 13)
- UBE2C (ubiquitin conjugating enzyme E2 C)
- EID1 (EP300 interacting inhibitor of differentiation 1)
- NPHP4 (nephrocystin 4)
- WNT7A (Wnt family member 7A)
- WSB2 (WD repeat and SOCS box containing 2)
- CLEC16A (C-type lectin domain containing 16A)
- RPA1 (replication protein A1)
- JUN (Jun proto-oncogene, AP-1 transcription factor subunit)
- PTPN21 (protein tyrosine phosphatase non-receptor type 21)
- SNX6 (sorting nexin 6)
- ATP6V1E1 (ATPase H+ transporting V1 subunit E1)
- FOSL2 (FOS like 2, AP-1 transcription factor subunit)
- IFI44L (interferon induced protein 44 like)
- AVEN (apoptosis and caspase activation inhibitor)
- INVS (inversin)
- HSPH1 (heat shock protein family H (Hsp110) member 1)
- TSKU (tsukushi, small leucine rich proteoglycan)
- FNBP1 (formin binding protein 1)
- CORIN (corin, serine peptidase)
- PATJ (PATJ crumbs cell polarity complex component)
- ASRGL1 (asparaginase and isoaspartyl peptidase 1)
- ABR (ABR activator of RhoGEF and GTPase)
- IGHM (immunoglobulin heavy constant mu)
- REEP5 (receptor accessory protein 5)
- GDI2 (GDP dissociation inhibitor 2)
- PROM1 (prominin 1)
- RETREG2 (reticulophagy regulator family member 2)
- FUBP1 (far upstream element binding protein 1)
- TG (thyroglobulin)
- C21orf91 (chromosome 21 open reading frame 91)
- PKLR (pyruvate kinase L/R)
- FAM234B (family with sequence similarity 234 member B)
- DCLK1 (doublecortin like kinase 1)
- KIAA0319 (KIAA0319)
- FSCN1 (fascin actin-bundling protein 1)
- CNTN1 (contactin 1)
- FN1 (fibronectin 1)
- MNAT1 (MNAT1 component of CDK activating kinase)
- IQCH (IQ motif containing H)
- NPEPL1 (aminopeptidase like 1)
- FABP5 (fatty acid binding protein 5)
- LAP3 (leucine aminopeptidase 3)
- NQO2 (N-ribosyldihydronicotinamide:quinone dehydrogenase 2)
- TGFB2 (transforming growth factor beta 2)
- LRPAP1 (LDL receptor related protein associated protein 1)
- POLD4 (DNA polymerase delta 4, accessory subunit)
- BTD (biotinidase)
- TAF4 (TATA-box binding protein associated factor 4)
- CCND1 (cyclin D1)
- TMEM97 (transmembrane protein 97)
- ERG (ETS transcription factor ERG)
- ANGEL2 (angel homolog 2)
- CD93 (CD93 molecule)
- RNF34 (ring finger protein 34)
- NOX4 (NADPH oxidase 4)
- HBB (hemoglobin subunit beta)
- PTMA (prothymosin alpha)
- CILP (cartilage intermediate layer protein)
- COQ8A (coenzyme Q8A)
- DOCK6 (dedicator of cytokinesis 6)

Down-regulated or lower (117):
ACSBG1, AKT3, AMACR, ANO10, AQP1, ARHGAP35, ARID5B, ARMC9, ARTN, ASAP3, ASB1, ASF1B, ASMT, ATP5PD, AURKA, BAHCC1, BHLHE40, BMP7, BNIP3L, BRD4, C2, C2CD2, CACNA1I, CARMIL1, CASP10,
CCDC33, CCDC40, CCN2, CD47, CDKL5, CDKN2D, CELA2B, CENPM, CEP164, CHN2, CLDN7, CLINT1, CMPK1, CNIH1, CNOT7, COL5A1, COPB2, CPNE3, CPNE6, CREB1, CSPG4, CYP3A43, DAXX, DBN1, DCAF6,
DCAF8, DDX3X, DEGS1, DLEC1, DLGAP1, DRAM1, EGFR, EHBP1, EPAS1, EPB41L2, EPHA4, ERAP1, ERG, ESRRG, FAM149A, FBXO38, FERMT2, FOXG1, GABBR2, GGA2, GOLPH3L, GRK3, GUCA2B, H2AC8, HAMP,
HNRNPC, HROB, IL6ST, ILK, IPO13, JMJD6, KIF14, LIPA, LPGAT1, LSR, MAPKAPK2, MVB12B, MYDGF, NCK2, NENF, NMT1, NUS1P3, OXCT1, PHKB, PLXND1, POP4, PPP1R17, PSME2, PSMG1, PSPH,
RAC2, RECK, RNPS1, RPN1, RUVBL1, SCRN1, SH3BP5, STAT5B, SUGCT, TNFRSF4, TP53BP1, ZNF783, ZNF79, ZNHIT2, ZNHIT6, ZPBP, ZYX
